Organism: Homo sapiens
Source: Enrichr library Proteomics Drug Atlas 2023
Set type: proteins whose abundance changes after treatment with a compound
Resource: https://www.nature.com/articles/s41587-022-01539-0

Up-regulated or higher (145):
GATA2 PIM1 LYST GATA6 SLC29A2 NR1D1 TACSTD2 COA6 LMTK2 ZNF696 SEMA4F GAREM1 SLC39A11 SIRT3 PHIP SP110 ZNF430 ZNF503 AMACR ZNF761 ACTN3 RASGRP2 NDUFA7 TMEM51 LIPA
PRKD3 ABTB1 DOHH ZNF711 RASSF8 ZNF354A MARK4 TOR1AIP2 ATP13A3 SLC25A30 TFR2 CLIC6 COMMD3 CCND3 KLHL5 COMMD8 ZC3H14 TNFRSF1A ADIRF GAB1 NUCKS1 TCOF1 JPT1 SSNA1 ZNF22
ZNF654 ZNF226 NKAP GGT7 TFPI TMEM192 MISP3 CELSR1 DNAL4 SVIP NDUFAB1 WDR47 RPGR CILP2 INPP5E MSMO1 HYPK MAPK14 TBP MRPS11 SIGIRR FURIN PFDN5 NAT1 STAB1
ERH PSMD4 ZNF444 WDFY2 TOB1 BBS10 CHST12 APOE COX5A NUDT14 SMC1B STK36 CMC4 VAMP4 GAS2L3 RAB30 RPE USP53 SARAF MCFD2 LMF1 HBA1 RNFT2 SHC4 AUNIP
MARVELD3 PPCDC DPP4 GPATCH8 PIP5K1C REEP1 NACC2 PVR NAT14 KLK6 GEMIN2 KLF13 CELSR3 MYZAP PSMC1 MED8 AAMDC ZBED6 PFDN1 ATXN2 COA4 SPPL3 ZNF335 MACC1 GRHL1
LRFN1 SRI SLC41A2 CNTNAP1 ARSB LRRC20 MAGEE1 ZHX3 DYNLRB1 PROSER1 MTA1 DEAF1 PFKFB1 MUC16 ZNF627 CASTOR2 HDAC8 RERE PYGM PRSS8

Down-regulated or lower (146):
NKD2, ITGB3BP, TMEM14C, LASP1, TTC14, PPP2R3C, ANKRD46, ZNF490, N4BP3, MCRIP1, IFFO2, EVI5L, ELOVL6, ZNF766, RND3, GPANK1, UBC, SEMA3F, ALG10B, MEST, IGFN1, PTPRB, TSLIG1, TRAF3IP2, MYOM3,
PPP3CB, HAL, TECR, YBX3, TTLL4, LCP1, DALRD3, SERAC1, PRMT6, MGLL, SDHAF4, DSE, KCTD5, SMTN, PIK3CD, RAP1B, SET, MYH13, AFG1L, TSPAN9, ANGPTL4, TEN1, SEPTIN4, CAV2, CFD,
IER5, EPB41L1, S100A16, PLEKHJ1, ZFAT, DNPH1, ZCCHC24, VIM, ONECUT3, ZNF823, CEP104, ZNF296, RPL31, DCAF12, PLPP3, NR1D2, ZNF175, TNNI3, MTIF3, CFL1, TMEM102, TAF4B, ALG3, P4HA1, ANK2,
SGMS1, ZNRF1, DUS4L, SARDH, GTF3C6, SGTB, GAPDH, DYNC2LI1, FHIT, ZNF341, FAM219A, RWDD4, P2RX4, CLTA, RPL26, LRRC46, ABHD13, PTPRU, MTSS2, SLC2A13, FRMPD3, SLC16A3, PLEKHH2, ERMARD, ZNF511,
PPP1R11, FAM133A, CPTP, HSPA1L, KMT2B, TMEM208, ZNF675, LAMA1, GPATCH3, IGFBP6, LIPT1, TSPAN4, NRP1, FLYWCH1, DPH7, CKM, FABP6, NDFIP2, RASSF1, CASP9, MAP3K21, JUND, LAMA3, PIP, CPA4,
POLQ, EWSR1, RPL32, FZD7, RIBC2, BSG, VMP1, LYSMD1, LMCD1, PCTP, PTBP1, MSX1, RNF145, CYP27B1, ORC3, FANCM, FLNA, SEMA7A, SLC15A4, SUMO2, MNT

Gene set: T3
